TAF4
Homo sapiens, Harmonizome dataset CM4AI KOLF21J CRISPRi Gene Perturbation Atlas

TAF4 RNA polymerase II, TATA box binding protein (TBP)-associated factor, 135kDa. Initiation of transcription by RNA polymerase II requires the activities of more than 70 polypeptides. The protein that coordinates these activities is transcription factor IID (TFIID), which binds to the core promoter to position the polymerase properly, serves as the scaffold for assembly of the remainder of the transcription complex, and acts as a channel for regulatory signals. TFIID is composed of the TATA-binding protein (TBP) and a group of evolutionarily conserved proteins known as TBP-associated factors or TAFs. TAFs may participate in basal transcription, serve as coactivators, function in promoter recognition or modify general transcription factors (GTFs) to facilitate complex assembly and transcription initiation. This gene encodes one of the larger subunits of TFIID that has been shown to potentiate transcriptional activation by retinoic acid, thyroid hormone and vitamin D3 receptors. In addition, this subunit interacts with the transcription factor CREB, which has a glutamine-rich activation domain, and binds to other proteins containing glutamine-rich regions. Aberrant binding to this subunit by proteins with expanded polyglutamine regions has been suggested as one of the pathogenetic mechanisms underlying a group of neurodegenerative disorders referred to as polyglutamine diseases. [provided by RefSeq, Jul 2008] (NCBI Entrez Gene Database, 6874)

Set type: gene perturbation
Association: gene-gene perturbation associations by differential expression of gene A following perturbation of gene B
Measurement: gene expression by RNA-seq

Increased expression (335):
CSF3R, SPAM1, MYH3, NDST4, ASIC4, KLLN, RASSF6, TAFA3, LRRIQ4, VAV1, FAM220A, LRRTM2, IFIT1B, UPK3A, OR2A12, BCAS1, KMO, TEX38, MSANTD1, GABRR1, CYGB, SMCO3, GMNC, HSD3B7, DMRTC1B,
MYADML2, ITGA11, OCSTAMP, TMCO1, DNAH8, ADAD2, KCNH3, FOXP3, IL10RA, SLC5A7, TNFRSF13B, SLC30A4, TUBB8, XCR1, INPP5J, ANKRD34A, PF4V1, MAP3K7CL, GREM1, TMEM86B, TMEM86A, DNAJC5G, ACTL10, ATP13A4, PTTG2,
MUSK, ACKR3, GPR26, C5AR2, PRRX1, NUTM2B, SP100, CD6, DEFB134, CYP2C19, AQP1, SDR9C7, OTUD6A, DPEP2, FOXA1, SLC35G5, SOX18, LCN12, PAX3, TOMM20L, ASGR2, KCNE4, BFSP2, OXT, RIMBP2,
KCNE3, GNRH2, PDE7B, PRH2, CCDC38, ZNF662, SLC22A9, AOC1, CACNG3, FXYD3, CHTF8, ADGB, ADAMTSL5, CD180, GFAP, SENP8, FGF6, NR4A3, ZNF34, C1orf141, TXNDC8, UGT1A8, F2, PCDHA1, SLC2A5,
ST6GALNAC2, TMOD4, TG, SELP, ASDURF, GLRB, G6PC1, TBXT, LY96, ITGAM, VWA7, CYP26B1, OR2T8, FBXO47, EGR2, AHNAK2, GLP1R, CAPN3, SYNGR4, TPTE2, DUSP29, IL25, SPMIP9, PCNA, SFTA2,
TEX29, TMEM255A, SLC17A3, SRD5A2, KCNA3, COXFA4L3, CTSW, SOSTDC1, UBXN10, LHX3, TEX13C, TEX13D, QRFP, IRF2-DT, SPMAP1, CYLC1, EXOC3L1, SIM2, PRR4, LCNL1, SLC12A3, RNF112, MRLN, CH25H, SH3TC2,
RND1, FNDC8, CCDC154, F8A2, OR11A1, SCRT1, AKR1D1, RORC, C1QTNF1, AQP6, PNPLA1, ABTB1, HTR3C, FMR1NB, SELL, LCN9, IL36R, CCR8, CXCR6, C2CD4B, CCR4, PCDHGA4, BLNK, CXCR4, SHD,
TMEM269, TTLL9, BOLA3, TST, NDUFA12, TCAIM, MRPL51, DRC11, CLPTM1, DBR1, FRMD1, KCND2, HDAC8, TMSB4X, DAP3, SMIM19, MRPL36, GPR108, TIMM22, PWP2, BIRC2, RBM25, UQCRQ, WDR77, ZNF566,
UROS, AMOTL1, ANKRD53, PCDHB16, CLDN9, MYL3, CRLS1, SPRYD4, IL40, LRTM3, ABCG4, AMIGO1, LRRC63, VWA3A, FBXL17, IRGM, C7orf78, LGALS7B, SPATA32, PGF, FAM209A, TBC1D3L, CTRL, SLC4A7, LSAMP,
TLL1, PLEKHN1, MYZAP, GPR143, POLR2C, NR6A1, SEPTIN5, LRRC1, IKZF4, FASTKD2, UBL3, CNTNAP3B, PCDH11X, ATP2B1, DNAH14, PAXBP1, RET, UGGT2, MRPL44, FNDC3A, RFT1, CDS2, TRMT1, HAAO, UCHL5,
CD79B, CASP8, TCEAL8, CXXC5, GCDH, SPCS1, ERCC6, TMEM42, TXN, DROSHA, DARS2, MAP2K5, JPT1, CROCC, CCNY, QDPR, ZSCAN22, SLC22A4, PSMB10, CEP78, COL9A3, MACROH2A1, CUTA, RB1, JAGN1,
C12orf56, PKD2, SPG21, HS6ST2, PKN2, MTCP1, ST7L, SFRP1, SUMO4, CSF1, FAM3C, DLGAP5, COL4A6, SRGAP2C, ECH1, FBLN2, GFER, AGFG2, RTF2, LEKR1, MAPRE1, NEK7, ARHGAP17, LEFTY2, NRBF2,
ADAM19, CD164, TRMT61B, STUB1, RETREG1, UBE2L6, MICAL2, CNTLN, FOXP1, DIP2C, CIAPIN1, RELCH, STK36, UBE2D3, C1orf74, TM9SF2, MED22, GOPC, MFAP1, BTBD7, DDX1, FAM149B1, PSMG3, SRSF11, APLF,
NAA30, PDCD11, EMP2, MARCKSL1, NUP43, MYL12A, DISC1, GUCY2C, IQGAP2, BLOC1S6

Decreased expression (279):
C4orf33, EEF1A1, RPS23, NKAIN2, SAMD12, DRC3, FRAT1, RPS8, RPLP1, KCNK2, RPL27A, PNMA8C, UTRN, VSNL1, RPS27, RPL7, COL4A3, PSMB5, RPS3, SLC25A6, USO1, CDHR1, RBM3, USP9X, CTAGE9,
MUC19, SORCS3, NT5E, RERGL, DPPA3, ARSI, SVOP, KRTAP5-11, P2RX7, CLCNKA, MYOZ1, NLRP7, PRSS21, FGF8, CD86, OIT3, GNG8, KCTD11, KCNAB3, SIX3, SRL, DNAI7, FAM107A, CITED1, TSPAN16,
SVEP1, LOXHD1, LIX1, CATSPERD, SDS, SLC26A7, OCM, RAD9B, CFAP141, RPL34, PDLIM1, RPS25, RPLP0, TSR2, MAN2A2, LOC122455342, RPL13A, RPL35A, VSTM4, JAZF1, VDAC2, SHISA4, COX7C, ZNF784, RPS16,
DOCK10, RPS13, FUNDC1, ATF7IP, ARHGAP35, GPR176, FRAS1, DCLK1, APELA, KIAA0825, RPL31, PTOV1, H4C2, ARHGEF28, ZBTB44, LDLRAD2, FAM43A, RPS12, RPS6, NAP1L1, RAPGEF4, TCF7L1, RPL10, INO80, RPL37,
THRB, SMOC2, RYR2, ATP1A3, ZFP37, PSAT1, LYPD6B, CLIP2, NACA, RPSA, FBXO25, MT1X, H3C6, PARP11, RPL14, CRIPTO, TNFRSF1B, CEP85L, RPS3A, EPDR1, RPS4X, RPS29, NELL2, PGBD5, TERF1,
LGMN, RPL5, STK32B, ARSJ, CAMKMT, RPL37A, RPL23A, TPM2, CD24, SOCS1, ASB16, ADRA2B, RPLP2, PPP1R14B, CDK2AP1, UCHL1, ELMOD1, EIF3E, DIAPH2, AP1S1, POU5F1, SLC25A38, KCNMB2, ATF4, SCN4B,
RPL7A, CCDC68, NLRC5, LPAR3, BTBD1, APP, XKR6, HSPD1, QTRT1, TPM1, POLR3GL, HEATR1, LAPTM4B, RPL18A, RPL23, PDZRN3, EIF1, MASP1, MPC2, KATNAL2, RASA3, SEMA3C, SLC16A10, CBARP, CALY,
MARS1, KLF8, MT1E, FHIP1A, ZNF668, PCBP3, PFN1, RPL11, PODXL, AMBRA1, H2AC11, DOCK1, RBFOX1, GPR158, NRIP3, RPL22, MVP, YBX3, UBTD2, RPL15, TAC1, FMNL3, NLGN3, SAT2, MYRIP,
INA, CASP8AP2, NRG1, AHSP, MSI1, PIK3CA, TBC1D8, PTPRN2, RABGAP1L, STRN3, MCU, PDE4DIP, GNPTAB, RIC1, MTHFD2, ZBED1, SSBP3, GIGYF2, SKIC3, CBX3, PDPR, SPATS2L, MARCHF4, ARHGEF19, HMGA1,
MAP1B, PIM2, TFCP2, PDGFC, RPL9, PLCB1, KDM6A, MTA3, SMARCA2, UQCRH, ARHGAP24, ATP7B, MAP2K1, PPIA, CYB5A, RPL28, SLC7A11, HYAL2, PLPPR5, KAT6B, EEF1D, ZBTB40, DDX21, MIPOL1, TMED10,
PHLPP1, C1QL1, LPCAT2, MCCC1, BCL2L1, MIF, PLEKHM1, RPS20, ENTR1, RPL13, COA4, ZMYND8, SLC25A18, UST, KIF1A, ARHGAP29, GPR137B, SERPINH1, RPS2, ANOS1, GATAD2B, RIPOR2, ZNF483, RPS17, TTN,
USP18, SAMD1, SNRPD2, UBE2S
